Organism: Homo sapiens
Source: Harmonizome dataset CM4AI KOLF21J CRISPRi Gene Perturbation Atlas
Set type: gene perturbation
Association: gene-gene perturbation associations by differential expression of gene A following perturbation of gene B
Measurement: gene expression by RNA-seq

Increased expression (220):
TTC22, ALX1, SERINC4, PIK3R6, CELA3B, HHIPL2, ADH1A, CX3CL1, VWA3A, ERMN, DLK1, SCEL, C17orf113, JAML, ATP5MGL, CXorf58, GRM6, TBX22, SERPINA12, PI16, TNFRSF6B, CHRNG, NEU4, CABP4, DMRTC1B,
KCNJ4, UCP1, SH2D6, TSGA13, PRR18, FABP1, MFAP5, ADAD2, ASGR2, KLLN, AIPL1, EPHB3, KRTAP5-9, NPC1L1, CYP17A1, PODN, CAPS, ATOH1, B3GNT6, MYOM3, NOTUM, C1orf141, RGPD4, KCNE4, GNRH2,
LRRC63, CRYGB, ABRA, PDE6C, OR2I1, OTOR, SPRR2D, OR6F1, WDR64, RDH8, SRPK3, OR51M1, ARMCX5-GPRASP2, ELOVL3, ADGRG7, NOTCH2NLB, H4C15, C20orf204, OR52P1, GLYATL1B, RTL9, SMIM40, YIPF7, ZNF705A, KL,
LTF, NXPE1, IRF8, COXFA4L2, ARL5C, PCDHA2, SYCP2, NTRK2, HRH4, TNFRSF14, CHRD, TAS1R2, FMR1NB, BLNK, S100G, CCR4, NHLRC1, DSG1, OR7C1, RNF17, SLC6A12, KCNK3, CCL22, GAL3ST2, FAM209A,
CTXN2, ARL13A, A3GALT2, KRT3, SLC25A52, MORC1, RBM24, KRT17, ZNF474, TPPP3, CLIC3, MR1, CNTF, NIPAL4, PSKH2, TRADD, TMEM202, PRM1, CYSLTR1, MCCD1, SEC14L3, ASTL, HHLA2, AQP7, BTNL9,
SLCO2B1, S100A14, GSTA2, SLC38A8, GALNT15, TRPM1, DMRTC1, CIB3, PADI1, CSHL1, DRC1, TAS2R42, TAS2R46, MMP12, PDK4, ZNF831, TMEM88, ICAM2, BTNL3, PPP1R27, GCM2, FAIM2, CHRM4, MYLK2, SUN3,
OSR1, PFN4, TRIM7, SLC38A3, AQP1, CARD6, SHCBP1, RBM23, MC1R, LYL1, KPTN, WDR35, MRPS18A, TUSC3, RAB5B, OS9, CLN5, METTL8, PRELID3A, TSBP1, SPRED2, MAP4K2, CKMT2, EVL, ANAPC2,
PIGB, ZPBP, MS4A6E, LGSN, EEPD1, ALOX15B, LPCAT2, KLF10, ATXN3, LANCL1, WASHC5, ANKRD54, MRFAP1, TPRKB, ZNF780A, INCENP, DCAF4L1, ENDOU, ASIC4, CCDC38, TRPV3, SH3GL3, ADARB2, FANCD2OS, CASTOR2,
SENP2, CHST6, SLC5A12, NPIPB7, PODNL1, TRPM2, COL19A1, RNF227, VSTM1, LRRC36, DDX4, PKD1L1, ARHGAP11A, HYCC1, KDM6A, SPINK8, ITPK1, ZNF142, RDH10, DXO

Decreased expression (135):
- TMT1B (thiol methyltransferase 1B)
- PRDM6 (PR/SET domain 6)
- SAXO4 (stabilizer of axonemal microtubules 4)
- PCSK2 (proprotein convertase subtilisin/kexin type 2)
- LGR6 (leucine rich repeat containing G protein-coupled receptor 6)
- NXPH4 (neurexophilin 4)
- ATP6V1G2 (ATPase H+ transporting V1 subunit G2)
- LINC02798 (long independently transcribed non-coding RNA 2798)
- SLC5A2 (solute carrier family 5 member 2)
- KCNK15 (potassium two pore domain channel subfamily K member 15)
- LGALS7B (galectin 7B)
- ULBP3 (UL16 binding protein 3)
- FAM167A (family with sequence similarity 167 member A)
- DNAAF8 (dynein axonemal assembly factor 8)
- ETNPPL (ethanolamine-phosphate phospho-lyase)
- ZNF467 (zinc finger protein 467)
- YAE1 (YAE1 maturation factor of ABCE1)
- OR2B6 (olfactory receptor family 2 subfamily B member 6)
- TMC3 (transmembrane channel like 3)
- PLEK2 (pleckstrin 2)
- NLRP10 (NLR family pyrin domain containing 10)
- R3HDML (R3H domain containing like)
- LKAAEAR1 (LKAAEAR motif containing 1)
- OXER1 (oxoeicosanoid receptor 1)
- RGL4 (ral guanine nucleotide dissociation stimulator like 4)
- MTTP (microsomal triglyceride transfer protein)
- PIK3C2G (phosphatidylinositol-4-phosphate 3-kinase catalytic subunit type 2 gamma)
- LMO1 (LIM domain only 1)
- PCGF2 (polycomb group ring finger 2)
- HSPA1L (heat shock protein family A (Hsp70) member 1 like)
- TREH (trehalase)
- UPK3B (uroplakin 3B)
- SLC25A34 (solute carrier family 25 member 34)
- EFCAB12 (EF-hand calcium binding domain 12)
- UPK3A (uroplakin 3A)
- ADCY10 (adenylate cyclase 10)
- SIX3 (SIX homeobox 3)
- MEP1B (meprin A subunit beta)
- GBX1 (gastrulation brain homeobox 1)
- LRRC24 (leucine rich repeat containing 24)
- GALNTL5 (polypeptide N-acetylgalactosaminyltransferase like 5)
- CSDC2 (cold shock domain containing C2)
- ANKRD55 (ankyrin repeat domain 55)
- PCDHGA7 (protocadherin gamma subfamily A, 7)
- RHOXF2 (Rhox homeobox family member 2)
- GRIN3A (glutamate ionotropic receptor NMDA type subunit 3A)
- DYDC1 (DPY30 domain containing 1)
- UTS2B (urotensin 2B)
- APOBEC3H (apolipoprotein B mRNA editing enzyme catalytic subunit 3H)
- MON1A (MON1 vesicular trafficking associated A)
- DNAJB14 (DnaJ heat shock protein family (Hsp40) member B14)
- C4orf36 (chromosome 4 open reading frame 36)
- CTNNA3 (catenin alpha 3)
- ZSWIM1 (zinc finger SWIM-type containing 1)
- ASNSD1 (asparagine synthetase domain containing 1)
- ADI1 (acireductone dioxygenase 1)
- LRRC19 (leucine rich repeat containing 19)
- RPL13 (ribosomal protein L13)
- CCNYL1 (cyclin Y like 1)
- GATAD1 (GATA zinc finger domain containing 1)
- TUBB3 (tubulin beta 3 class III)
- ID2 (inhibitor of DNA binding 2)
- SSBP1 (single stranded DNA binding protein 1)
- ACTL6B (actin like 6B)
- CD55 (CD55 molecule (Cromer blood group))
- WDR54 (WD repeat domain 54)
- FICD (FIC domain protein adenylyltransferase)
- ACTG1 (actin gamma 1)
- ABHD1 (abhydrolase domain containing 1)
- RSPH9 (radial spoke head component 9)
- VSIG10L (V-set and immunoglobulin domain containing 10 like)
- FAM151A (family with sequence similarity 151 member A)
- GUK1 (guanylate kinase 1)
- METTL16 (methyltransferase 16, RNA N6-adenosine)
- RPL8 (ribosomal protein L8)
- ZNHIT2 (zinc finger HIT-type containing 2)
- UBE2A (ubiquitin conjugating enzyme E2 A)
- MEX3A (mex-3 RNA binding family member A)
- ZNF419 (zinc finger protein 419)
- DRAM1 (DNA damage regulated autophagy modulator 1)
- RAC3 (Rac family small GTPase 3)
- BAK1 (BCL2 antagonist/killer 1)
- AGA-DT (AGA divergent transcript)
- AQP4 (aquaporin 4)
- RIPPLY2 (ripply transcriptional repressor 2)
- PDCL2 (phosducin like 2)
- APOE (apolipoprotein E)
- CRYGS (crystallin gamma S)
- KCTD11 (potassium channel tetramerization domain containing 11)
- TANC2 (tetratricopeptide repeat, ankyrin repeat and coiled-coil containing 2)
- TRIM25 (tripartite motif containing 25)
- NBPF19 (NBPF member 19)
- GMFB (glia maturation factor beta)
- RIBC2 (RIB43A domain with coiled-coils 2)
- RADIL (Rap associating with DIL domain)
- AKAP1 (A-kinase anchoring protein 1)
- SLC66A1 (solute carrier family 66 member 1)
- PABIR3 (PABIR family member 3)
- DORIP1 (dopamine receptor interacting protein 1)
- RPS25 (ribosomal protein S25)
- LRP12 (LDL receptor related protein 12)
- S100A11 (S100 calcium binding protein A11)
- ASRGL1 (asparaginase and isoaspartyl peptidase 1)
- AP1S3 (adaptor related protein complex 1 subunit sigma 3)
- KDM5C (lysine demethylase 5C)
- PIWIL2 (piwi like RNA-mediated gene silencing 2)
- C16orf54 (chromosome 16 open reading frame 54)
- WDR70 (WD repeat domain 70)
- INSIG1 (insulin induced gene 1)
- CST3 (cystatin C)
- HNRNPH3 (heterogeneous nuclear ribonucleoprotein H3)
- SEMA4C (semaphorin 4C)
- HSD17B3 (hydroxysteroid 17-beta dehydrogenase 3)
- GRHL1 (grainyhead like transcription factor 1)
- ABCB10 (ATP binding cassette subfamily B member 10)
- AFTPH (aftiphilin)
- NOB1 (NIN1 (RPN12) binding protein 1 homolog)
- PSMA3 (proteasome 20S subunit alpha 3)
- ACP1 (acid phosphatase 1)
- F8 (coagulation factor VIII)
- UNC13D (unc-13 homolog D)
- BOLA3 (bolA family member 3)
- CHLSN (cholesin)
- SSBP4 (single stranded DNA binding protein 4)
- TXNDC17 (thioredoxin domain containing 17)
- SHISA4 (shisa family member 4)
- EMC6 (ER membrane protein complex subunit 6)
- HPS5 (HPS5 biogenesis of lysosomal organelles complex 2 subunit 2)
- LEFTY1 (left-right determination factor 1)
- TOMM6 (translocase of outer mitochondrial membrane 6)
- WDR82 (WD repeat domain 82)
- NUP85 (nucleoporin 85)
- TXNDC9 (thioredoxin domain containing 9)
- ZNF862 (zinc finger protein 862)
- DKKL1 (dickkopf like acrosomal protein 1)

Gene list: GAS1
growth arrest-specific 1. Growth arrest-specific 1 plays a role in growth suppression. GAS1 blocks entry to S phase and prevents cycling of normal and transformed cells. Gas1 is a putative tumor suppressor gene. [provided by RefSeq, Jul 2008] (NCBI Entrez Gene Database, 2619)
